CPC006 SW620 6H-ed csc 15-10.0
Homo sapiens, Enrichr library LINCS L1000 Chem Pert

Set type: genes differentially expressed after treatment with a drug or compound
Resource: https://clue.io/

Up-regulated or higher (32):
- ACTC1 (actin alpha cardiac muscle 1)
- AKR1C1 (aldo-keto reductase family 1 member C1)
- AKR1C3 (aldo-keto reductase family 1 member C3)
- ALDH9A1 (aldehyde dehydrogenase 9 family member A1)
- ARHGEF17 (Rho guanine nucleotide exchange factor 17)
- ARL3 (ARF like GTPase 3)
- ATP2B1 (ATPase plasma membrane Ca2+ transporting 1)
- BABAM2 (BRISC and BRCA1 A complex member 2)
- BPI (bactericidal permeability increasing protein)
- CA12 (carbonic anhydrase 12)
- CCNB1 (cyclin B1)
- CD8B (CD8 subunit beta)
- CERS4 (ceramide synthase 4)
- CTSE (cathepsin E)
- CXCR4 (C-X-C motif chemokine receptor 4)
- DKK3 (dickkopf Wnt signaling pathway inhibitor 3)
- DNAH3 (dynein axonemal heavy chain 3)
- EBP (EBP cholestenol delta-isomerase)
- EHD1 (EH domain containing 1)
- ERAL1 (Era like 12S mitochondrial rRNA chaperone 1)
- FBRS (fibrosin)
- GABRB3 (gamma-aminobutyric acid type A receptor subunit beta3)
- GNL3L (G protein nucleolar 3 like)
- HTR3A (5-hydroxytryptamine receptor 3A)
- IPO9 (importin 9)
- ITGBL1 (integrin subunit beta like 1)
- LSR (lipolysis stimulated lipoprotein receptor)
- PAGR1 (PAXIP1 associated glutamate rich protein 1)
- PGGT1B (protein geranylgeranyltransferase type I subunit beta)
- TATDN2 (TatD DNase domain containing 2)
- TM9SF3 (transmembrane 9 superfamily member 3)
- WWC2 (WW and C2 domain containing 2)

Down-regulated or lower (45):
DSN1, IFT81, GINS3, LSM14A, ERLIN1, DNAH9, MARS1, WNT7A, ABI2, ADRB3, IDUA, GRB10, NPEPL1, RPA1, CDKN1A, DCUN1D4, ENSA, SOX11, HERC5, HOXB8, NOP14-AS1, TOR1A, CEP43, TBC1D9, CNOT6,
ADGRE5, SCAF4, TRPV6, SYNRG, EIF3B, LARP1, NR4A2, EVPL, PSG3, CRIPT, RTL8C, BIRC3, CDV3, DXO, PTMA, CDKN2D, PKLR, REEP4, FEZ2, TAOK2
